Chlorhexidine (diacetate)_NCI-H596
Homo sapiens, Harmonizome dataset Tahoe Therapeutics Tahoe 100M Perturbation Atlas

Chlorhexidine (diacetate) perturbation in NCI-H596 cell line (Tahoe Therapeutics)

Set type: drug perturbation
Association: gene-drug perturbation associations by differential expression of gene following drug perturbation
Measurement: gene expression by RNA-seq

Increased expression (100):
LUC7L3, PDPK1, PDE4D, TCF7L2, ARIH1, MDM2, LINGO2, GIGYF2, SMOC1, SND1, EPS8, HELZ, PPM1D, MED27, ANKRD17, GRIK1, WDR45B, CNOT1, NDRG1, SPAG9, PAPOLA, PCM1, CDH13, ZSWIM6, TPR,
HNRNPA2B1, DTNA, TBL1XR1, HSP90AB1, NALF1, LCOR, SQSTM1, DSCAM, FMN1, MED13L, LSAMP, CLTC, PDE4B, NCOA3, CADM2, PIK3C2A, HSP90AA1, KMT2C, IGF2, EGR1, REV3L, CDKAL1, MYO10, SPTBN1, DST,
MGAT5, TSHZ2, ATP2B1, AKAP12, KDM4C, VMP1, EIF1, MATR3, LRBA, TNKS, GNPDA1, GMDS, KDM4B, FNIP1, PTPN12, GPHN, ARB2A, INHBA, PLCB1, TXNRD1, BPTF, LYST, CALM1, VIM, CEP170,
MAP4K4, FXR1, NAMPT, SYT1, ANKHD1, RERE, PDE8A, RABGEF1, ACACA, GLG1, ARID4B, RTN4, NAV2, SETD5, OXR1, INTS6, NKD1, ESYT2, APLP2, BIRC6, KCNQ5, SEPTIN9, RPL23, ERRFI1, PRKG1

Decreased expression (100):
- CD55 (CD55 molecule (Cromer blood group))
- EGFR (epidermal growth factor receptor)
- ROBO2 (roundabout guidance receptor 2)
- EFNA5 (ephrin A5)
- ERO1A (endoplasmic reticulum oxidoreductase 1 alpha)
- FN1 (fibronectin 1)
- VCL (vinculin)
- PITPNC1 (phosphatidylinositol transfer protein cytoplasmic 1)
- TBC1D8 (TBC1 domain family member 8)
- PKM (pyruvate kinase M1/2)
- DOCK4 (dedicator of cytokinesis 4)
- RICTOR (RPTOR independent companion of MTOR complex 2)
- IQGAP1 (IQ motif containing GTPase activating protein 1)
- FAM13A (family with sequence similarity 13 member A)
- TRIO (trio Rho guanine nucleotide exchange factor)
- IMMP2L (inner mitochondrial membrane peptidase subunit 2)
- AGAP1 (ArfGAP with GTPase domain, ankyrin repeat and PH domain 1)
- MYOF (myoferlin)
- SLTM (SAFB like transcription modulator)
- POTEF (POTE ankyrin domain family member F)
- FNDC3B (fibronectin type III domain containing 3B)
- PHLDB2 (pleckstrin homology like domain family B member 2)
- RAB7A (RAB7A, member RAS oncogene family)
- MKLN1 (muskelin 1)
- ALCAM (activated leukocyte cell adhesion molecule)
- NIPBL (NIPBL cohesin loading factor)
- TMSB10 (thymosin beta 10)
- FMNL2 (formin like 2)
- ASPH (aspartate beta-hydroxylase)
- OSMR (oncostatin M receptor)
- ACTG1 (actin gamma 1)
- RAD51B (RAD51 paralog B)
- GLIS3 (GLIS family zinc finger 3)
- TPT1 (tumor protein, translationally-controlled 1)
- SAMD4A (sterile alpha motif domain containing 4A)
- FLNB (filamin B)
- GBE1 (1,4-alpha-glucan branching enzyme 1)
- AKAP9 (A-kinase anchoring protein 9)
- SMYD3 (SET and MYND domain containing 3)
- MBD5 (methyl-CpG binding domain protein 5)
- RPLP1 (ribosomal protein lateral stalk subunit P1)
- ANKRD12 (ankyrin repeat domain 12)
- PDE10A (phosphodiesterase 10A)
- SLC25A37 (solute carrier family 25 member 37)
- ITGA2 (integrin subunit alpha 2)
- PSD3 (pleckstrin and Sec7 domain containing 3)
- PTMA (prothymosin alpha)
- TBC1D5 (TBC1 domain family member 5)
- SBF2 (SET binding factor 2)
- SEMA3A (semaphorin 3A)
- RPS8 (ribosomal protein S8)
- SIPA1L1 (signal induced proliferation associated 1 like 1)
- ZNF292 (zinc finger protein 292)
- GAPDH (glyceraldehyde-3-phosphate dehydrogenase)
- ELL2 (elongation factor for RNA polymerase II 2)
- PLOD2 (procollagen-lysine,2-oxoglutarate 5-dioxygenase 2)
- LPP (LIM domain containing preferred translocation partner in lipoma)
- TMEM165 (transmembrane protein 165)
- ASH1L (ASH1 like histone lysine methyltransferase)
- OGA (O-GlcNAcase)
- MYO6 (myosin VI)
- MRPS6 (mitochondrial ribosomal protein S6)
- CD44 (CD44 molecule (IN blood group))
- LIMS1 (LIM zinc finger domain containing 1)
- MYCBP2 (MYC binding protein 2)
- SMAD3 (SMAD family member 3)
- RPS3 (ribosomal protein S3)
- B2M (beta-2-microglobulin)
- NFIA (nuclear factor I A)
- SH3KBP1 (SH3 domain containing kinase binding protein 1)
- ITGB1 (integrin subunit beta 1)
- EEF2 (eukaryotic translation elongation factor 2)
- YBX3 (Y-box binding protein 3)
- MAML2 (mastermind like transcriptional coactivator 2)
- GOLGA4 (golgin A4)
- CXCL8 (C-X-C motif chemokine ligand 8)
- HDLBP (high density lipoprotein binding protein)
- PABPC1 (poly(A) binding protein cytoplasmic 1)
- ADAMTS6 (ADAM metallopeptidase with thrombospondin type 1 motif 6)
- USP34 (ubiquitin specific peptidase 34)
- NFAT5 (nuclear factor of activated T cells 5)
- PTPRM (protein tyrosine phosphatase receptor type M)
- CTNNA1 (catenin alpha 1)
- MCL1 (MCL1 apoptosis regulator, BCL2 family member)
- RPL35A (ribosomal protein L35a)
- LTBP1 (latent transforming growth factor beta binding protein 1)
- ANKRD11 (ankyrin repeat domain 11)
- FNDC3A (fibronectin type III domain containing 3A)
- RAB10 (RAB10, member RAS oncogene family)
- RBPJ (recombination signal binding protein for immunoglobulin kappa J region)
- ANXA2 (annexin A2)
- ARRDC3 (arrestin domain containing 3)
- MT2A (metallothionein 2A)
- HSP90B1 (heat shock protein 90 beta family member 1)
- ITPR1 (inositol 1,4,5-trisphosphate receptor type 1)
- GPRC5A (G protein-coupled receptor class C group 5 member A)
- THSD4 (thrombospondin type 1 domain containing 4)
- ZNF609 (zinc finger protein 609)
- ZFAND3 (zinc finger AN1-type containing 3)
- RPS6 (ribosomal protein S6)
